BRD-K93788137_PF-431396_SKBR3_3_h_1.11_um
Homo sapiens, Harmonizome dataset LINCS L1000 CMAP Signatures of Differentially Expressed Genes for Small Molecules

Set type: small molecule perturbation
Association: gene-small molecule associations by differential expression of gene following small molecule perturbation
Measurement: gene expression by L1000 assay

Increased expression (53):
1060P11.3, AKR1C3, ALCAM, ALDH1A1, ASRGL1, ATF3, CCN1, CDH1, CSGALNACT1, CSTA, DUSP2, EZR, FASTKD5, FOLR1, FOSB, GADD45B, GREB1, KLF10, KYNU, MAOB, MSLN, NFIL3, NKX2-1, NLGN4X, NPTX2,
NR4A3, ODC1, PCP4, PDZK1, PDZK1IP1, PEX11A, PLAC8, PON2, PRNP, RAB11FIP1, RAI2, RPS4Y1, RRAS2, S100A10, SCGB1D2, SERPINA1, SERPINB9, SGK1, SIK1, SLC39A14, SLC39A8, SNX11, SPON1, TFF1, TFPI2,
TOX, WFDC2, ZNF185

Decreased expression (29):
- ABCA1 (ATP binding cassette subfamily A member 1)
- AURKA (aurora kinase A)
- AUTS2 (activator of transcription and developmental regulator AUTS2)
- CASP2 (caspase 2)
- CD44 (CD44 molecule (IN blood group))
- CD9 (CD9 molecule)
- CDH11 (cadherin 11)
- CHIC2 (cysteine rich hydrophobic domain 2)
- CLU (clusterin)
- COL1A2 (collagen type I alpha 2 chain)
- COL3A1 (collagen type III alpha 1 chain)
- EPAS1 (endothelial PAS domain protein 1)
- FABP4 (fatty acid binding protein 4)
- GALNT7 (polypeptide N-acetylgalactosaminyltransferase 7)
- GARRE1 (granule associated Rac and RHOG effector 1)
- GPM6B (glycoprotein M6B)
- IGFBP4 (insulin like growth factor binding protein 4)
- IGFBP7 (insulin like growth factor binding protein 7)
- IGL (immunoglobulin lambda locus)
- LTF (lactotransferrin)
- NUP62 (nucleoporin 62)
- RGS5 (regulator of G protein signaling 5)
- S100A9 (S100 calcium binding protein A9)
- SRGN (serglycin)
- TBC1D8 (TBC1 domain family member 8)
- TDO2 (tryptophan 2,3-dioxygenase)
- TRPS1 (transcriptional repressor GATA binding 1)
- ZIC1 (Zic family zinc finger 1)
- ZNF22 (zinc finger protein 22)
